Silenced gene: DDAH1
Species: Homo sapiens
Database: CM4AI KOLF21J CRISPRi Gene Perturbation Atlas, Harmonizome

Up-regulated genes (230):
PIRT SLC16A9 TRIM36 SEMA3E DMBX1 TTBK1 RORC DDX47 DGLUCY VAX2 CGNL1 SLC16A12 JARID2 ZNF160 GDPD3 LGSN TNFRSF14 PPP1R9B BIRC3 ABCA8 IL10RA NFYA PGLYRP2 CHEK2 PLEK2
RNF141 TRHR CDKN2A P2RX6 COL4A1 CHST2 ASIC4 FOXJ1 SCRN1 KLHL35 GBX1 KLF1 ZIC4 FGF2 SPMIP11 SOX21 TRPM2 SH2D7 GSDMC CELF6 TEX13B SPINK14 COPZ2 TEKT1 ST3GAL2
LOC124906892 FES EPX ARHGEF15 SLC22A4 CERS3 LRRC36 RIN3 COLEC10 SMYD1 H4C15 CCDC154 CSF2RA TCIRG1 SLC28A1 SHOC1 RSAD2 ARMH2 FNDC9 MTMR11 SCRG1 RELN DYDC1 SLC9A2 EGFLAM
GCAT PLGLB1 ATP6V0D1 VWA7 PAX3 FAM219A INHA KITLG GBP2 TMPRSS13 LPA C17orf107 MINDY1 DND1 DORIP1 STX11 ACOT12 ISM2 ABCG8 CLEC2A KIF12 ZNF8 F5 TENT5A C13orf46
PRICKLE4 RAB17 TCAP PGBDF PARVG EFNA5 GP1BB FAM153A CSNK2A3 HHIPL1 PFKFB1 KLF5 PRR15L RNF224 NOS2 HOGA1 BHLHE40 AQP4 DRAM2 ZNF471 GP6 PLK5 ABCA13 GABRB1 TMC2
CCR8 RFX8 INHBC LANCL3 PSTPIP1 KCNIP3 LYL1 TLR6 PCDHGB4 SIGLEC7 LHX3 SEPTIN14 CLEC19A YIPF2 SLC9C2 ALOXE3 TSHZ1 P2RX2 TGM6 PON1 PPP1R2B TNFAIP2 NAPSA PAX8 TACR2
TRIM54 SPMIP8 LRRC74A ALDH3B1 GPR52 NPAP1 LRRN4CL IL13RA2 VSTM1 TM4SF1 LGALS4 GAL3ST2 KCNE4 ATG4A TMEM255A TRIB3 RNF112 TTC9B ITGB7 PTGIR FPR2 EIF2S3B TUT1 CRYBB3 TMEM259
KCNK4 FOLR1 EXOC6B OR10AG1 AVPR1A OR10K1 FAM240C LHX6 AGT ADRB2 NUPR1 WNT3A SF3B5 CD8B C8orf48 FXYD3 KIF20B RSPH4A KCNA5 CD151 NAAA MORN5 POU2F3 ARMCX5-GPRASP2 IFITM10
OR52N2 DEFB109B LRRC34 PTPRH HES7 IGFL2 PLEKHG6 C7orf78 DNAI2 MGAM SLC30A4 NPC1L1 MMP3 PDCL2 EPB41L3 UPP2 PLEKHG1 SOSTDC1 TCHHL1 HAO2 ZNF831 LY6G5C VIT TMEM238L SIM2
LTB SCN2A DMRT1 ABCG4 ERICH6B
